Increased drug resistance in MCF-10A, Berzosertib (VE822) 1.5 µM
Homo sapiens, BioGRID ORCS

Activation of the hit gene confers resistance to ATR inhibitor VE822

Cells: MCF-10A (Mammary Epithelial Cell Line)
Setup: Drug Exposure, 14 Days, Berzosertib (VE822) 1.5 µM
Phenotype: response to chemicals
Library: Human CRISPR Activation Pooled Library (Calabrese) (CRISPRa, activation, SAM (NLS-dCas9-VP64/MS2-p65-HSF1))
Format: Pool, positive selection
Genes scored: 18885
Analysis: RSA
Hit criterion: Score.1 (Log10 (p-value)) < -2.0
Study: Schleicher EM (2020), PMID 33137164

Hits (280):
HIGD2A, KLF10, UQCC6, GPR65, LRRC66, TRIM39, OTUD5, USP17L7, ZNF497, RIMKLB, MGAT4A, SIGLEC5, CPSF6, OR2V1, IRF2BP2, RPL10L, ZBTB1, NFKBIB, POM121L12, OR8U1, PQBP1, PHYHIP, RGL4, SF3B4, GAS6,
TREM1, RIOK3, NANOS3, IKZF2, KCNJ16, CTPS2, HERC3, CYLD, ZCCHC7, OGA, RNF223, RSAD1, BPIFA1, WAC, GAS2L1, CDKN2C, SIRT5, CRMP1, TMEM132D, ITPKC, CLK1, CSTF2, RP1L1, GRM8, TUFM,
TMEM223, CAMK2N1, PTPRN2, NR1H4, ATP13A5, DRICH1, RFWD3, ZNF526, IDH3B, CBFA2T3, PCMTD2, AKAP6, RHOF, PIP4P1, KLHDC7B, POC1A, DNAJA2, OBSCN, RNMT, CERKL, SINHCAF, SHOX, NPNT, SCCPDH, KRT33B,
CMKLR2, EXOSC8, ACTL10, AR, SIX1, SHANK3, ALDH6A1, DARS2, PRDM4, OR4L1, MOB2, SLC25A46, ZEB2, CFAP61, IRAK4, AMN, BARHL2, ZNF91, STRAP, GPRC5A, TBX10, APIP, LINC03106, YIPF1, COL10A1,
SUCLG1, SMTN, CFHR4, RPL26, SURF1, SOX6, RALGAPA2, CCNA1, LRFN2, ZNF268, PRELID2, H4C4, PTPRA, LUM, ACER2, OPALIN, FUNDC1, PDE9A, PRKD2, SULT6B1, DECR2, PRTFDC1, FAM120AOS, OR2G3, SHISAL1,
CLRN2, RFPL4A, DAPL1, NFE2, SPTAN1, RGS13, SP7, SHANK1, AKNA, HOXB13, FGF1, DIRC1, SPDL1, ZNF599, SRBD1, BPNT1, PIH1D1, RAC3, SLC35A4, MRPL42, AQP7, PM20D1, RNASE8, ARK2N, SLIT1,
HEXD, FSD1, MAP7D2, IMPDH1, PSMD10, ZNF57, CSTB, BLNK, PPP1R2, TBC1D25, TTLL11, LRCH2, FOXP4, AIM2, ANKRD13B, UBL3, CD9, PWWP3B, FAM133B, NETO1, RNPEP, SLCO5A1, CHST1, FOLH1, FYN,
COA6, RBBP9, ABHD16A, LRRC73, TMEM72, MRPL52, KCNF1, C6orf47, TBC1D32, TBC1D15, KRTAP29-1, TCN2, CREG2, AFF3, ABCC1, TSLIG3B, CACFD1, PPT1, DDX56, TCL1B, KCNMB3, MED26, TLK1, MRGPRD, RLN2,
OR4P4, BRSK2, ZSCAN32, FABP12, COQ7, IDO1, ZNF157, CCS, OR6C74, METTL8, OR5V1, ACTR6, ZNF121, PPP4R1, MRPL57, P2RY6, EIF1AX, RNF31, CARD16, BFSP1, C10orf126, PDGFRL, SPG11, SORD, MRPL39,
KY, KIF25, ACAA1, TAS2R10, ORC2, CNN1, PRSS36, FFAR2, ZNF165, OSR2, RAB12, LCMT2, RAB20, CCDC160, R3HDM1, TMEM39B, PSMC3, AHR, NUP214, CACNG6, OR2F2, GTF2H2C, YBEY, C22orf42, HPS3,
KRTAP1-4, ARL4C, TSHZ1, MOV10L1, OR4F21, ZNF132, DCXR, HSPE1, CDR1, ETV3L, TGFBR2, CCDC88B, NHLRC2, DNAI2, ALPK2, AGER, PRRX2, PTGR1, SPACA4, HNF1A, SLC10A5, SCRN3, MYO1F, KISS1, STK25,
OR1S1, CCDC186, FBN2, SLC22A10, UFC1
